# vancomycin DB14969 mouse GSE7793 sample 3395

Organism: Mus musculus
Source: Enrichr library Drug Perturbations from GEO
Set type: genes differentially expressed after treatment with a drug or compound
Resource: http://www.ncbi.nlm.nih.gov/geo/

Up-regulated or higher (308):
Strn4, Tmsb4x, Atp1b3, Cyp2c29, Frem1, Morc4, Acvr1, Kcnip1, Trim30d, Map7d1, Adgrl1, 3110027N22Rik, Arid1a, Hacd3, Stk10, Cers2, Spx, C1galt1c1, Fam98a, Klra7, Unc13c, Aup1, Esrp1, Calcoco2, Sel1l,
Tnn, A530030E21Rik, Lao1, Zfp113, Ykt6, Perp, Rps29, Cul7, Septin9, 2610318N02Rik, Mageh1, Hddc2, Acan, Gstp1, Dera, Exoc6b, Frmd4b, Swi5, Cbx6, Nt5c, Nup188, Trpc4, Galc, Ttc39c, Zfp36l1,
Nucleolin, Brms1l, Dbh, Mto1, Syt5, F13b, Sgk1, Oard1, Cdc42, Snord47, Csf3, Cd207, Pgghg, Traf4, Wdr53, Yipf2, Atp2b1, 2610028L16Rik, Ppp1r14bl, Hgs, Uchl5, Tyw1, Snorc, Tle1, Mrfap1,
Lrrc4, Best2, Tada3, Arhgef25, GM19346, Gabpa, Mc2r, Myh11, Fer1l4, 1700001G17Rik, Arl6ip1, Ly6g6c, Cass4, Mbd6, Siae, 4930428O21Rik, Cep57, Pfn2, Slc48a1, Mrps5, Smo, Mpz, Plxnb3, 2810404M03Rik, Exosc5,
Abhd18, Cep83, Fxr2, Mid2, Taco1os, Chia1, Vdac3, Ttf2, 4930564B12Rik, Polr2l, Sqle, Grin3b, Mcm4, Gpatch8, Pabpc5, Cryab, Chst3, Scyl1, Arpc1a, Pitpnm2, 4930453J04Rik, Hacl2, Kyat3, Thra, 1700030K09Rik,
C87312, Gmpr2, Fancc, Zc3hc1, Arnt2, Rbmx, Gip, Tubgcp3, Fgd3, Gaa, Arhgap36, Gm5485, Gpr101, Zcchc12, Nhp2, Zfp207, Alpk3, E530011L22Rik, Osbpl1a, 4733401D01Rik, Vcpip1, Ctnnb1, Xylb, Nek11, Kplce,
E330024J20Rik, 4930566N20Rik, Hspbp1, Ap1b1, 5430434N17Rik, Ggt7, Nipbl, Them7, Mal, Ccdc121, C8a, Slc23a3, Cyp4f18, 1500011B03Rik, Xk, Manea, Srst, St6gal1, Shq1, Fkbp4, Syt11, Phf8, Hnmt, Snx4, Tubb6,
Ackr3, Il10, 2300009A05Rik, Fkbp3, Cnpy1, Slc6a8, Elovl4, Tagap1, Zfyve19, Gm10421, Bcar3, Pdlim7, Rgs13, Phyhipl, Tmc6, A130006I12Rik, Zfp788, Cntnap2, Krtap9-3, 2900034C19Rik, Eno1b, Kis2, Dxo, Ndufc2, C3,
Prkcz, 4930423K06Rik, Abcg1, E130304I02Rik, Pgm3, Adam33, Clta, Gm6787, Mbd3l1, Meox1, Glra1, Ilf2, Copb1, Gigyf1, Aqp8, Eif3j1, Csnk1a1, Bpgm, Rab1b, Wmp, Tmprss5, Edem1, Plscr4, Cngb1, H2-D1,
Adck1, Saal1, Tal2, Atp6v1e1, Plekhm1, 4933421I07Rik, Banp, Bcl9, Fbxo8, Cacnb2, Fabp6, Fance, Cdc5l, Smyd2, Matn4, Rbm33, Iars2, GM19558, Ifna5, Entpd1, Elane, BC022687, Dcxr, Gabra6, Gm4274,
Orc3, Naa38, AA511254, 3021401N23Rik, Gtpbp3, Cyp4a14, Defa29, Dysf, Uck1, Gpc4, Mvb12b, 4930480K02Rik, Atxn2, Syt9, Pus7, 4933433M23Rik, Gabarap, Fpr2, Banf2, Arr3, Nfatc2ip, Milr1, Ezr, 5430416B10Rik, Spryd4,
C030006K11Rik, Asxl3, Mrpl37, Litaf, Hoxc9, Gm14419, Abca12, Wwox, Dimt1, 1700028E10Rik, AA986695, Aldoart2, 4930447F24Rik, Hsp90ab1, Prph, Ltf, Crygf, Taf1c, Ndufa9, B9d1, Gng4, Cap2, Wasf2, Fh1, Psmc3ip,
Soat2, Gja4, 4930512B01Rik, Daglb, Il17rd, Prl7b1, Tinag, Arl4c

Down-regulated or lower (292):
Dcun1d2, B130052P14Rik, Vsig10l, Sptb, 9430053O09Rik, Rsrp1, Bcor, Hecw1, Fam76a, Ptcd2, Gpm6b, Smap2, Vps26b, Dock4, Srf, Tifab, Treml1, Csdc2, Atp9a, Clybl, Tectb, Lrrc2, Pdha1, Rasa3, Rptoros,
Faim, Zfc3h1, Kit, 4933415A04Rik, Myl12b, Skic2, Rexo1, Uox, Adm, Bex2, Mknk2, Tent2, Dhtkd1, Hopx, Gstt1, Brd2, Nr1d2, Emc7, Rasa4, Cyp4x1, Tmem269, Abhd11os, Htr1b, Myrip, Ino80,
Rdh16, Prdx6, Rbks, Cnpy3, Slc29a4, Gstm7, Lpl, Prss3, Kctd5, Clptm1, Smtnl1, Hdac3, Zfp286it, Scrn2, Acp3, Mak, Isyna1, Mus81, Stk38, BB283564, Kcnj14, Atp6v0e, Nxph4, Ankrd10, 5830435N06Rik,
Rlig1, Rps20, Cdk19, Med31, Qprt, Sik3, Sptssb, Prkn, Flot2, Ntm, Gzma, Calu, Zfp30, Ttc5, Col1a1, Pcgf1, R74862, BC029214, Nfx1, Arhgap1, Gpn3, Fam220a, Srgn, Cops8, Gm2381,
Cript, Manba, Zbtb40, Uchl3, 4930556N09Rik, 4930444A19Rik, Cdc42se1, Trip4, Gbp2b, Ccdc32, Dvl1, Wdr74, Clxn, Snrpa1, Nabp2, Sdf2, Kif12, Txn1, Adgrl3, H2-M9, Slc22a8, Hmgcl, Mlst8, Cstf2t, Slc15a2,
Ifitm10, Kif2b, Elovl5, Ly86, Stmn2, Tsfm, Rfxap, Tcl1b4, AI661323, Eif3d, Lhfpl5, Ddx1, Gm36723, Atg7, Sgpp1, Eif1a, Sag, P2rx7, Eme2, Chrm4, Cd160, Atl3, 6230400D17Rik, Atp6v0b, S100a11,
E230032D23Rik, Gm9861, 4933436E23Rik, Rfc3, Galnt4, Sox3, Kcnq5, Ndc1, Slc37a1, Clpp, Sart3, Snx3, Cks1b, Fhl2, Tbc1d12, Dhx40, Itgb2, Rnd2, Mpc1, Astx5, Nipsnap3a, Tnni2, Rnf111, Syt3, Lyz3,
Eif1ad8, Tbcel, Cbx4, Flt1, Camk2d, Mr1, Creb3l2, Pla2g4c, Sil1, Rfwd3, Ppme1, Rgs10, Wrn, 8030456M14Rik, Nr2e3, Creld1, Glod4, D7Ertd783e, Cct2, Slc4a5, Rbpj, Mrps18b, Anapc4, Sfmbt1, Asf1b,
Pde1c, Copz2, Trim30a, Slc25a20, Stambp, Gm12481, Spam1, Slfn5, Sh2d3c, Ccr1l1, Pi4kb, Pkia, Zcchc24, Glmn, Ndufb10, 5530601H04Rik, Birc2, Emilin1, Kank2, Lxn, Pnkp, Tubgcp6, C4bp, Clnkos, 2200002J24Rik,
Rpf2, Trappc2l, Chrd, Snx9, Rbx1, Cpq, D4Ertd617e, Rnpep, Eogt, Slc18a3, Lamb2, Timm50, Rhox13, Eif3m, Lsm14b, Sec61g, Reg1, Trmt112, Bcl2l10, Pwwp3a, Iglc3, Mkrn2, Trim3, Pars2, Anxa8,
Tmem129, Prl3b1, Fau, Emp3, Gpr34, Ogfod3, Appl2, Vgll4, Polr1h, Tob2, Mela, Vstm5, Pnrc2, Ttc21b, Usp29, Hras, Cyb5r4, AA536748, D4Ertd199e, Gramd1a, Snx20, Zfp963, Hmces, Ap1s3, Mat1a,
Lrfn4, 5830448L01Rik, Pcdh19, Micall1, Carhsp1, Kat14, Irf7, Fgd2, Samd9l, Nemf, Tuba1b, Ccng1, Ccnk, 1700110I01Rik, Abcd3, Slc52a3, Foxa1

Study: GSE7793
